# valproic acid mus musculus gpl6885 gse41020 chdir

Organism: Mus musculus
Source: Enrichr library Drug Perturbations from GEO 2014
Set type: genes differentially expressed after treatment with a drug or compound
Resource: http://www.ncbi.nlm.nih.gov/geo/

Up-regulated or higher (467):
1810055G02Rik, 2510009E07Rik, 2610524H06Rik, Abca3, Abcb4, Abhd14b, Abhd8, Abi2, Abtb3, Acot1, Actb, Adam15, Adarb1, Adgre1, Adgrg5, Adgrl1, Agap1, Agpat3, Agpat4, Agrn, Ahi1, Aif1l, Aifm2, Ak1, Aldh18a1,
Ang, Ano1, Anxa6, Apbb1, Hap1, Aph1b, Aplp2, Apmap, Apoe, Arap3, Arfgef3, Arhgap29, Arhgef25, Arhgef4, Arl3, Arl6, Armcx2, Arpp19, Arxes2, Atox1, Atp6v0d1, Axl, B3GNT1, B4galnt4, B9d1,
B9d2, Batf3, Bbln, BC046404, Bckdhb, Bdh1, Bdh2, Bex2, Bex4, Bgn, Bhlhe40, Blvrb, Bmp1, Bok, Bola2, Borcs6, C030006K11Rik, Capsl, Carhsp1, Caskin2, Castor1, Castor2, Cbr3, Cc2d2a, Ccdc107,
Ccdc92, Ccl27a, Ccpg1, Cd52, Cd59a, Cd86, Cd99l2, Cdc14b, Cdca3, Cdk14, Cdkn1a, Cdkn1c, Cdr2, Cds1, Cetn4, Chchd10, Cish, Cldn10, Clstn3, Cmtm8, Cnn3, Col18a1, Colgalt1, Copz2, Cox4i2,
Cox6b2, Crip2, Csf2rb2, Csrp2, Cstb, Ctnnbip1, Ctsh, Ctsz, Cyb561, Ahrr, Cyp27a1, Cyria, Cyth3, Dbndd2, Dcun1d4, Ddah2, Ddx25, Dgka, Dhrs7, Dkkl1, Dnajc12, Dpp7, Dpysl2, Dtx3, Ear12,
Ear4, Ear6, Echdc2, Eeig1, Egfl7, Egr1, Eif2ak3, Eif4e3, Emb, Emc2, Emcn, Emp1, Eno2, Enpp1, Enpp5, Entpd2, Epb41l1, Epb41l3, Ephb2, Ephx1, Ethe1, Etv4, Evl, Faah, Fah,
Fam171a2, Fam3c, Fbxo2, Fbxo44, Fhl1, Fkbp11, Fkbp9, Flt1, Flywch2, Fnbp1l, Fscn1, Gadd45g, Garnl3, Gas6, Gask1b, Gdpd1, Gfi1b, Gja1, Gjb3, Gls2, Gm2a, Gm5111, Gmpr, Gnb5, Gng2,
Gnl1, Gns, Gpc1, Gpc3, Gphn, Gprasp1, Gpt2, Grb10, Grina, Grn, Gspt2, Gsta4, Gstk1, Gstm5, Gstt1, Gstt2, Gstt3, Guca1a, Gucy1a1, H1f0, H1f10, H2-Ab1, Hbb-b1, Hebp1, Hdc,
Hexb, Hk2, Hmgn3, Hmox1, Hsd17b8, Hsd3b7, Hspa2, Htra1, Id1, Idnk, Ids, Ier5l, Ifi27l2a, Ifit2, Ifitm1, Ifitm3, Ift27, Ift43, Igdcc4, Igf2, Igf2bp3, Igfbp4, Igsf3, Ikbip, Inppl1,
Itgb3bp, Itgb4, Itgb5, Itm2b, Itpr3, Kif3c, Klf9, Klk8, Lag3, Lamc1, Laptm4b, Large1, Lbh, Lgals1, Lipa, Lmna, Lpar6, Lrp11, Lrp12, Ltbp4, Ly6a, Ly6e, Macrod1, Maged1, Maged2,
Magee1, Manba, Marcks, Mfge8, Mgst1, Mgst3, Mlf1, Mmd, Mmp14, Mmp17, Mmp2, Pfn2, Mpnd, Myadm, Myl10, Myo6, Ncaph2, Nccrp1, Ndn, Ndufa1, Nefh, Neurl1a, Neurl3, Nicn1, Nicol1,
Nid2, Nipsnap1, Nphp4, Nphs2, Nr2f6, Ear2, Nrarp, Nrbp2, Nrgn, Nt5e, Nupr1, Pabir2, Pacs2, Pafah1b3, Palm, Pard6g, Pcbp3, Pde2a, Pde8a, Pdgfrb, Pdzk1ip1, Phlda2, Pip4p2, Pitpna, Pitpnm1, Pkia,
Pkig, Pkp2, Pkp3, Pla2g12a, Plekhg2, Plod3, Plpp2, Pls3, Plscr1, Pmm1, Pnck, Pnkd, Pomgnt2, Ppm1e, Ppp1r9a, Prcp, Prdx4, Prkcb, Prnp, Pros1, Prpf40b, Prr13, Prr33, Prxl2a, Prxl2b,
Psme4, Ptpdc1, Ptprs, Ptpru, Pygl, Qpct, Rab28, Rab34, Rab3d, Rabac1, Rasl12, Rassf3, Rb1, Rbms2, Rbp1, Rcan3, Rcn3, Rdh12, Reep3, Reep5, Reep6, Rfx2, Rgs10, Rgs12, Rgs7bp,
Rgs9, Rhbdf1, Rida, Rims3, Rassf4, Rnase4, Rnf208, Rras, Rsph1, Rundc3b, Ryk, S100a10, S100a6, Sall2, Samd14, Samd9l, Sbk1, Schip1, Sdc3, Sel1l3, Selenon, Selenow, Serpina3g, Serpinb6a, Sgpp1,
Shfl, Slc12a2, Slc24a3, Slc29a1, Slc2a6, Slc52a3, Slc66a3, Slc67a1, Slc6a13, Slc6a9, Slpi, Smagp, Snn, Snta1, Snx24, Sord, Spag6, Spint1, St3gal5, Stard10, Stk39, Stx7, Stx8, Stxbp1, Sub1,
Susd3, Svbp, Syngr1, Syt11, Tax1bp3, Tcaf2, Tceal5, Tcf7, Tcn2, Tead2, Tesc, Tgfbi, Tgm2, Them6, Timp2, Tmed8, Tmem109, Tmem132a, Tmem141, Tmem160, Tmem205, Tmem38b, Tmem64, Tmem9, Tmem9b,
Tmsb10, Tnfrsf12a, Tnfrsf13c, Tpd52, Tpm2, Tpp1, Tpst1, Trim32, Trim47, Trip10, Tro, Tshz3, Tspan17, Tspan6, Tspan7, Tst, Tubb6, Tulp4, Txnip, Uaca, Ube2e2, Ublcp1, Uchl1, Unc13b, Upp1,
Vamp4, Vat1, Vill, Vldlr, Vmac, Wfdc2, Whrn, Wipi1, Wtip, Xpr1, Yif1a, Zcchc18, Zdhhc14, Zfhx2, Zfp365, Zmat3

Down-regulated or lower (207):
1810009N02Rik, 3110009E18Rik, 4930486L24Rik, 4930515G01Rik, Abcb8, Abcf2, Abcg1, Abhd16a, Acot7, Actb, Adh5, Ahsp, Ak2, Ap4s1, Arhgef18, Arpc1a, Art4, Atf5, Atp5f1b, Atp5pf, Aup1, Aven, Bacc1, BC017612, BC028528,
Bckdk, Bex6, C1qbp, Camp, Ccdc12, Cct3, Cd53, Cd68, Cd74, Cdc42ep3, Cers2, Chil3, Chmp2a, Clec2d, Cnr2, Coro1a, Cox7a1, Cpa3, Csad, Cst7, Cstdc4, Cxcr4, Ddrgk1, Dguok, Dhdh,
Dhrs4, Dhrsx, Dntt, Ech1, Eci1, Eif3c, Eif4a1, Eif5, Eif5a, Epc1, Erdr1x, Evi2a, Exoc3l4, Faap100, Fancc, Fbxw4, Fcf1, Fermt3, Flna, Fsaf1, Gatad1, Gmpr2, Gpr171, Hacd1, Havcr2,
Hdgf, Hk3, Hnrnpa2b1, Hp, Hsp90ab1, Hspa4, Hspbp1, Hvcn1, Iba57, Idh3g, Ifnar2, Ift172, Igfbp7, Il15, Il7r, Ing4, Irf8, Itgb6, Kansl1l, Kbtbd2, Kdm8, Khdrbs1, Khk, Klhl30, Kmt2b,
Knop1, Lcn2, Lgals3, Lsm12, Lsm3, Lsm4, Ltf, Ly86, Mbd3, Mcm3, Med16, Mef2c, Mettl2, Mia2, Mid1, Mknk2, Mlst8, Mpdu1, Mpl, Mpo, Mrc1, Mrpl1, Mrpl48, Mrps18b, Ms4a3,
Msl1, Msrb2, Msto1, Mvp, Myl4, Mzb1, Naa10, Ncbp3, Ncf1, Ndc1, Nenf, Ngp, Nipsnap3b, Nme4, Nop56, Npm1, Nqo2, Nrp1, Pa2g4, Parp8, Pcyt2, Pex7, Pglyrp1, Phgdh, Phykpl,
Plcb2, Pmm2, Pola2, Polr2d, Ppcs, Ppic, Ppp1ca, Ppp2r5c, Prpf19, Prtn3, Psmb10, Psmc5, Pstpip1, Ptpmt1, Ptpn6, Raly, Rapsn, Rhog, Rps3, Ruvbl1, Selenos, Sell, Sfpq, Siglech, Slc25a38,
Slc25a45, Slc35a4, Smim14, Snrpa, Snx15, Soat2, Srgn, Srsf5, St8sia4, Tapbpl, Tbc1d5, Tfrc, Tmco4, Tmem229b, Tmem42, Tpm3, Trf, Tspoap1, Tyms, Uap1l1, Ubxn8, Uck2, Ufc1, Vamp8, Vdac3,
Vim, Vrk3, Wdr18, Wdr4, Xpc, Xrcc6, Ybx3

Study: GSE41020
